Gene set: Mouse liver 6 months vs 14 months GSE15129 aging:323
Species: Mus musculus
Database: Enrichr library Aging Perturbations from GEO
Study: GSE15129
Set type: genes differentially expressed between older and younger samples
Resource: http://www.ncbi.nlm.nih.gov/geo/

Up-regulated or higher (372):
Slc38a3, Srebf1, Ndufv3, Glul, BC094435, Hal, Ap2s1, Acat1, Rpl22, Gm10269, Rpl34, Sec14l4, Selenow, Rpl10, Trf, Hnrnpa2b1, Pebp1, Dct, Rdh7, Ldha, Tmed2, Hsd3b7, Tspan31, Insig1, Tst,
C1qbp, Sardh, Park7, Rps16-ps2, Thrsp, Apol7a, Ndufb4c, Rbp4, Ces1e, Raet1a, Ndufs8, Snhg8, Azgp1, Ttc36, Abhd14b, Gm6402, Higd1c, Mgll, Hp, Atp5pd, Psmb4, H2-Q10, C4b, Slc47a1, Calr,
Rps8, Mcfd2, Igfbp2, Gpld1, Ppara, Gstp1, Serpina11, Mreg, Orm1, Ca5a, Serpinc1, Trp53inp2, Rdh9, Mug3-ps, C9, Psap, Ndrg2, Ces1d, Cyp1a2, 1200015M12Rik, Ndufa3, Apof, Ftcd, Plpp3, Wfdc21,
Vamp8, Tuba1b, Gm5805, Agt, Fabp2, Haao, Rps27l, H2-T23, BC089597, C2, Uqcrb, Chchd10, Cyp2d26, Tmbim6, Rps21, C8g, Serpinb1a, Eef1b2, Rpl36a, Ccdc107, Decr2, Lamtor1, Cdhr5, Akr1a1, Uqcrh,
Pbld2, Slc27a2, Cpn2, Cebpb, Cp, Hpx, Gclm, Fah, Psmc4, Gm5526, Rpl24, Cox5b, Tle5, Apoc2, Lrg1, P4hb, Cfh, Cyp2c50, Igf1, Aldh9a1, Sqle, Snap47, Fn1, Psmb5, Amy1,
Idh1, Cyp3a25, Apcs, Itih4, Apoa1, Rps18, Rpl37a, Oaz1, Xist, Aspdh, Rps27rt, Lcn2, Actb, Mfsd2a, Ndufa6, Rpl39, Gm13430, Ndufs6, Hnrnpk, Clu, Ca3, Gpx1, Igfbp4, Cyp51, Ndufs2,
Ahsg, Gm19579, Inmt, Hint2, Perp, Slc25a39, Acadvl, Asgr1, Akr1c6, Rpl14, Nnmt, Edf1, LOC100503721, Rps24, Hbb-b1, Pde3b, Tfr2, Gcgr, Prodh, Serpina1b, Gamt, Glud1, Ndufa1, Nat8, Rdh11,
Ang, Saa1, Cyp2b13, Hmgn2-ps1, Eif5a, Tpi1, Dhcr7, Ndufa2, Apoc4, Gm13363, Aldh8a1, Rps13, Fdft1, Acsm5, Serpina10, Hnrnpu, Rpl13a, Vcp, Noct, Bhmt, Errfi1, Rpl35a, Igkv6-23, Rpl17-ps9, Slc25a13,
Rpl35, Cyp2d10, C1ra, Cyp3a41b, Bkgd, Rplp2, Mvd, Hmgn1, Eif3f, C3, Tmem205, Apol9b, Serpinf2, Snrpe, Naca, Lamp1, Rpl41, Ppp1r3b, Mug1, Paqr9, Polr2k, Sptssa, Rps10, Abcb6, Hrg,
Itih3, Oat, MARC2, Dio1, Alas1, Reep6, Ctdsp1, Csad, Ifitm3, Fam47e, Malat1, Ndufb7, Cdh2, Lcat, Atp5mf, Acsm1, Tomm6, Hdhd3, Fads6, Hint1, 3930401B19Rik, Rplp0, Atp6v0c, Igkv8-30, Etfb,
Alad, Selenbp1, Cd1d1, Rpl11, Tmprss6, Gpt, Gatd3a, Serpina3k, Ndufb10, Bhmt2, Atp5f1e, Plekhb1, Agpat2, Kdelr1, Aass, Cmbl, Rpl27a, Slc16a12, Fau, Rps18-ps6, Ctsz, Fdx1, Plg, Fam25a, Cyp4a14,
Proc, Mid1ip1, Rps17, Rpl36, Rps20, Hsd17b8, Klkb1, Ptprf, Por, Abcc2, F5, Gpx4, Morf4l1-ps1, Tma7, Gm10268, Cfi, Nat8f2, Hmgcr, Atp5po, Tlcd2, Pcyt2, Cat, Psmc3, Ppp2r1a, Msmo1,
Dcxr, Hmgcs1, Ubc, Pfdn1, Ugt2a3, Hamp, Cbs, Cyp7a1, Fgl1, Ccs, Hpn, Mat1a, Acbd5, Rps12, Tmt1a, Sec14l2, Gsta2, Rnase4, Ugt2b36, Prodh2, Grhpr, Fmo5, Col18a1, Itm2b, Nherf1,
Phlda1, Slc25a20, Cyb5a, Hba-a1, Serping1, Ppib, Stard10, Psma4, Akr7a5, Apon, Kpna2, Idi1, F2, Calm1, Rpl13, Rpl28, Tmem150a, Cyp2c54, Rps11, Rpl5, Pbld1, C8a, Slc16a2, Rpl19, Slc22a7,
Gm3150, Sds, Nr1i3, Ndufa7, Grpel1, Tmem256, Tmt1b, Tmem176a, Ambp, Oaf, Gng5, Pcbd1, Otc, Slc22a1, Ddx3x, Rplp1, Ndufa5, Tuba4a, Actg1, Pnpo, Iigp1, Eci1

Down-regulated or lower (227):
Cyp2e1, Skp1, Fnip2, Gbe1, Pgrmc1, Tkt, H2bc22, Mt1, Serpina6, Cox6c, Cyp4v3, Tcl1b3, Rps29, GM3601, Gm16374, Ugt3a2, Hacl1, Cyp4f14, Psmd8, Ass1, Sephs2, Bche, Mgst1, Slco1a4, Acsl1,
Ptp4a1, Eno1b, Ctsl, Gm4076, Akr1c14, Acaa2, Slc40a1, Ndufc1, Paics, Hnrnpc, Slco1b2, Hsp90ab1, Cyp2c29, Fth1, Cox4i1, Ecm1, Slc25a47, Fxyd1, Apoa5, Acad11, Crp, Aldh1a7, Acot1, Apom, Cyp17a1,
Uqcrfs1, Rpl23, Arg1, Retreg1, Dstn, Rpl26, Coxfa4, Fgg, Apoh, Mup3, Cyp2c68, Hspa5, Eif4a2, Pdia3, LOC100044627, Afm, Hamp2, Hadh, Hspe1, Khk, Gsta3, Acaa1b, B2m, Apob, Glyat,
Tmem106b, Man1a, Mt2, G0s2, Elovl6, Ivns1abp, Cyp2c38, Mup10, Cyp2c39, Gc, Cyp2j5, Enpep, Gjb1, Itih2, Apoc1, Acox1, Ugt2b5, Rcl1, Ugt1a10, Rpl4, Gapdh, Sdhb, Hspa8, Egr1, Herpud1,
C4bp, Cyp3a11, Ugt2b1, Nme2, Qdpr, Hspa1b, Rps2, Igfbp1, Sdc4, Etfa, Slc2a2, Eef1a1, LOC630855, Crot, Maob, Akr1c12, Laptm4a, E430024C06RIK, LOC100048884, Pzp2, Ctsc, Rab18, Ces1c, Sec61g, Psmb2,
Sult1a1, Hsph1, Uroc1, AI195470, Elovl5, AY036118, Hspd1, Ugp2, Slc22a26, Cyp4a10, F9, Rpl21, Rps3a1, Rps5, Serp1, Slc10a1, Adh1, Nrn1, Lap3, Gnmt, Gstm1, Rps12-ps24, Insig2, Atp5f1b, Mtarc1,
Rgn, Upb1, Aadac, Ces2a, Cps1, Angptl3, Chchd2, Selenop, Hebp1, Tars1, Hsd11b1, Hsd17b11, Dnaja1, Cyp2a12, Me1, Cyp2a5, Fabp5, Cyp8b1, Mttp, Ctsb, Aldob, Arf1, Gm8225, Hsp90aa1, Gabarapl1,
Got1, Abca8a, Sar1b, Serpina1a, Rps7, Aqp9, Ahsa2, Pnp2, Hnrnpab, Dnajb9, Cyc1, Fbp1, Arrdc3, Cyp2b9, Manf, Rpl22l1, Aqp8, Rmnd5a, Lgals9, Erbb3, Rnf125, Cryz, Acsl5, Suclg1, Atp5f1a,
Sult1d1, H2bc4, Hspb1, Ces3b, Ghitm, Mup7, Serpinf1, Atp5pb, Pigr, Pgk1, Ehhadh, Gm10221, Rpl31-ps12, Cyp2c70, BC052688, Bckdhb, Adtrp, Ubb-ps, Plin2, Slc38a4, Nudt4, Gstz1, Uox, Cyp2f2, Kyat3,
Ftl2-ps, Scd1
